Organism: Homo sapiens
Source: Enrichr library RummaGEO DrugPerturbations 2025
Set type: genes differentially expressed after treatment with a drug or compound
Resource: https://rummageo.com/

Up-regulated or higher (753):
ABCB1, ABHD3, ABI1, ABITRAM, ABRAXAS2, ACBD5, ADAM17, ADAM9, ADAMTS1, ADNP2, AFTPH, AK1, AKIRIN1, ALDH1L2, ALG11, ALG13, ALG2, ALG5, ALG9, ALKBH3, AMOTL2, ANKRD11, ANKRD13A, ANKRD27, ANLN,
ANXA7, AP1AR, APAF1, APLP1, APPBP2, ARC, ARFGEF1, ARHGEF7, ARID4B, ARID5A, ARIH1, ARK2N, ARL13B, ARL6IP1, ARL6IP6, ARSK, ASF1A, ASNS, ATAD1, ATAD2, ATE1, ATF3, ATF6, ATG13, ATG3,
ATOSA, ATP6AP2, ATP6V0A1, ATP6V1C1, ATP6V1H, ATXN7, BBS7, BCAN, BCL6, BEST1, BFSP1, BLM, BOD1L1, BRD2, BRD4, BRIP1, BRPF3, BTG1, BTN2A1, BUB1, C17orf75, C18orf54, C21orf91, C5orf34, CALCOCO2,
CALU, CAMLG, CANX, CASC3, CASP3, CASP8, CBR4, CBX4, CC2D2A, CCAR1, CCDC149, CCDC15, CCDC181, CCDC47, CCDC6, CCDC93, CCNE2, CCNI, CCNY, CCPG1, CCT8, CDC50A, CDH10, CDK7, CDK8,
CDKAL1, CDKN2AIP, CDR2, CDT1, CDV3, CDYL, CEBPB, CEBPG, CELSR3, CENPH, CENPQ, CENPU, CEP104, CEP120, CEP15, CEP295, CEP43, CEP55, CEP57, CEP57L1, CEP95, CEPT1, CFAP20DC, CHAC1, CHEK1,
CHIC2, CHMP1B, CHMP5, CHORDC1, CIRSR, CLASP2, CLCN3, CLDND1, CLEC16A, CLPX, CNOT8, CNST, CNTLN, CNTRL, COG3, COPA, COPB1, CPE, CRBN, CRCP, CREB5, CREBRF, CRIPT, CRLF3, CRNKL1,
CSGALNACT2, CSNK1A1, CSNK2A2, CSRNP2, CSTF2, CTNNAL1, CTNNBIP1, CWC22, CYP51A1, DARS1, DBR1, DCLRE1A, DCTN4, DDIT3, DDIT4, DEPDC1B, DHX40, DIAPH3, DIS3L, DNAJB11, DNAJB9, DNAJC21, DNAJC3, DONSON, DPYD,
DPYSL4, DSCAM, DSG2, DTL, DTNA, DUSP12, DUSP16, DYM, DYNC1LI1, E2F3, EAF1, EDA, EFL1, EFNB2, EFR3A, EGFL7, EGR1, EIF1, EIF2AK3, EIF2S2, EIF3A, EIF3J, EIF4A2, EIF4EBP1, EIF5,
ELOVL4, ELP2, ENOX1, EPC1, EPC2, EPHA3, EPM2AIP1, EPRS1, ERCC4, ERCC6L2, ERLEC1, ERN1, ERP44, ERRFI1, EXO1, EZH2, FAF1, FAF2, FAM111B, FAM13B, FAM184A, FAM219A, FAM222A, FAM53C, FAM76B,
FBXL17, FBXO3, FBXO34, FBXO8, FERRY3, FIP1L1, FNTA, FOS, FOXP2, FZD6, GARRE1, GARS1, GART, GCA, GCC1, GCLM, GDPD1, GGH, GGNBP2, GINM1, GJB7, GJD3, GK, GLCCI1, GLRB,
GMNN, GNA13, GNAI3, GPATCH1, GPATCH8, GPBP1, GPKOW, GPR75-ASB3, GPSM2, GPT2, GRPEL2, GTF3C3, GZF1, H1-0, H1-2, H2AC19, H2AC25, H2AC6, H4C15, HACD2, HAUS1, HAUS3, HAX1, HBEGF, HDAC5,
HECA, HELQ, HERC4, HERPUD1, HEXB, HIRIP3, HLTF, HMGXB3, HMMR, HMOX1, HSP90B1, HSPA13, HSPA5, HYCC2, ICE2, ID4, IFIH1, IFNGR1, IFRD1, IFT46, IGBP1, ILRUN, INPP5F, INTS12, INTS13,
INTS6, INTS7, INTS8, IP6K1, IQCB1, IQGAP3, IRF2BP2, IRS2, ISCA1, JUN, JUND, KAT7, KCMF1, KDM1B, KDM3A, KDM4B, KDM4C, KDM5B, KIDINS220, KIF15, KIF18A, KIF1B, KIF4A, KIN, KIZ,
KLF6, KLHL24, KLRG2, KMT5B, KPNA4, LAMP2, LATS1, LCLAT1, LIN54, LIN9, LMAN1, LNX2, LRIF1, LRRC37B, LRRC57, LRRFIP2, LSM11, LZTFL1, MAGEH1, MAGT1, MAP1LC3B, MAP3K14, MAP3K4, MAPRE2, MARCHF5,
MASTL, MAT2B, MBD5, MBNL2, MBTD1, MBTPS2, MCOLN1, MEF2A, MELK, METTL4, MEX3C, MIS18A, MKRN2, MLH1, MMGT1, MMUT, MND1, MORC3, MORF4L2, MPZ, MRPS10, MSANTD4, MSL2, MTBP, MTF2,
MTHFD1L, MTHFD2, MTIF2, MTM1, MTMR1, MTMR6, MTNAP1, MTREX, MXD1, MYEF2, MYO1D, NARS1, NBR1, NCAPG, NCOA4, NCOA7, NDC80, NEDD4L, NEK2, NEMP1, NFE2L2, NFKB2, NFX1, NFXL1, NMD3,
NOA1, NPC1, NPHP4, NR1D2, NR2E1, NRIP1, NSMCE2, NSRP1, NT5C2, NT5C3A, NUP160, OCRL, ODR4, OGA, OPTN, ORMDL1, OTUD1, PABPC1, PAIP2, PARD3, PARP16, PARP4, PCK2, PCMT1, PCNX2,
PDCD10, PDCD4, PDCD7, PDZD8, PELI1, PERP, PEX13, PGM3, PHF20L1, PHF21A, PIBF1, PICALM, PIK3C3, PIK3CA, PJA2, PKP4, PLCL1, PLEKHF2, PMAIP1, PNPLA8, PNRC1, PNRC2, POC5, POLG2, POLR3C,
PPIL4, PPM1B, PPP1R15A, PPP1R2, PPP2CB, PPP6R3, PRIM1, PRMT3, PRNP, PROSER1, PRPF18, PRR11, PRRC1, PSAT1, PSMG1, PSMG2, PSPH, PTPN21, PTPRK, PTTG1IP, QTMAN, RAB1A, RAB33B, RAB39B, RAB5A,
RABGGTB, RAD17, RAD18, RAD21, RAD50, RANBP9, RAP1GAP2, RAP2A, RASEF, RB1CC1, RBBP8, RBM15, RBM39, RBM5, RCHY1, RELB, REPS1, REPS2, RFFL, RFWD3, RFX3, RGPD1, RHBDD1, RHOB, RIOK1,
RIOK2, RIOK3, RIPK2, RLF, RMC1, RMP24, RNF113A, RNF115, RNF122, RNF13, RNF14, RNF168, RNF38, RNF6, RNMT, ROCK1, RP9, RPRD1A, RPRD1B, RPS6KA2, RSPH3, RTN3, RTN4, RTTN, RUNDC3B,
RYBP, SAR1B, SBF2, SCAND3, SCAPER, SCLT1, SDCCAG8, SDE2, SEC63, SELENOK, SENP2, SENP6, SEPSECS, SERINC1, SERINC3, SERP1, SERPINB9, SERPINI1, SESN2, SF3B1, SGO1, SH3GL2, SHTN1, SIK2, SKA1,
SLC19A1, SLC1A4, SLC25A12, SLC30A1, SLC30A6, SLC33A1, SLC35A1, SLC35A5, SLC38A2, SLC38A9, SLC39A6, SLC39A8, SLC3A2, SLC6A9, SLC71A2, SLC7A1, SLC7A11, SLC7A5, SLC9A7, SLC9D1, SLIT2, SMAD1, SMAD4, SMC3, SMG9,
SNAPC3, SNRK, SNX4, SOCS5, SOCS6, SPAG9, SPCS2, SPDL1, SRPRB, SS18, STAT1, STAT3, STAT5B, STC2, STIL, STK24, STK33, STOM, STX12, STX16, STX3, STX7, STXBP3, STXBP5L, SUPT20H,
SWAP70, SYNJ1, SYT12, TAB2, TAF4B, TANK, TAPT1, TAX1BP1, TBC1D12, TBC1D9, TCAIM, TCHP, TES, TEX2, TFCP2L1, TFE3, TFRC, THAP5, THAP6, THAP8, TIAL1, TLK1, TMBIM1, TMCO1, TMEM161B,
TMEM209, TMEM39A, TMEM59, TMEM67, TMEM87B, TNFRSF12A, TP53BP2, TPX2, TRAPPC10, TRAPPC13, TRAPPC8, TRIB3, TRIM23, TRIM4, TSC22D2, TSTD2, TTC17, TTC21B, TUBB3, TUBE1, TUBGCP3, TUFT1, TXNIP, TXNL1, UBA2,
UBA5, UBAP1, UBE2D2, UBE2J1, UBIAD1, UBN1, UBQLN1, ULBP1, USP21, USP25, USP47, USP48, USP53, USP8, VAMP7, VDR, VEGFA, VEZF1, VLDLR, VPS26C, VPS35, VRK2, VSIG2, VTI1A, WAC,
WASF2, WASF3, WBP4, WDR11, WDR47, WDR7, WIPI1, WTAP, XBP1, XRN1, YARS1, YPEL3, YPEL5, YTHDC1, ZBTB10, ZBTB21, ZC3H6, ZDHHC9, ZFAND1, ZFAND3, ZFAND5, ZFAND6, ZFP36L2, ZFP69B, ZIK1,
ZKSCAN2, ZKSCAN5, ZMYM5, ZMYND11, ZNF100, ZNF160, ZNF181, ZNF184, ZNF227, ZNF24, ZNF254, ZNF267, ZNF273, ZNF28, ZNF280C, ZNF41, ZNF420, ZNF426, ZNF429, ZNF43, ZNF430, ZNF433, ZNF441, ZNF501, ZNF516,
ZNF518A, ZNF529, ZNF561, ZNF568, ZNF569, ZNF570, ZNF585A, ZNF592, ZNF607, ZNF614, ZNF619, ZNF623, ZNF671, ZNF674, ZNF697, ZNF700, ZNF701, ZNF761, ZNF791, ZNF85, ZNF888, ZNF91, ZNF92, ZNF93, ZRANB1,
ZSCAN29, ZWILCH, ZXDC

Down-regulated or lower (576):
FABP5, AGO1, ANKRD52, SREBF1, ZNF692, DHX37, CXCL16, CCDC85C, CNOT7, PBX2, PLPP3, CFH, ENO2, ALKBH5, PNMA2, COL4A2, DHCR24, PXMP2, METTL3, PITPNA, LRRC41, SRSF5, COPS3, MOV10, EPHA4,
B4GALNT3, ADAMTS5, GDF11, PIEZO1, CNTN4, MARVELD1, ENTPD4, HOXA6, SEPTIN8, MARCKS, DGCR2, ELOVL6, GPRC5A, PABPN1, DMTN, CENPV, BCR, VAMP2, ANP32A, CHD4, CHDH, TNRC18, NOP2, TMEM107, PNN,
FXR2, SPARC, KPNA6, DDN, CDH24, IFI16, CNNM1, DLC1, PTPRZ1, PAPLN, MRC2, TMT1A, SPTLC2, TMA7, LAMC1, PLXNA3, GATC, HOXC13, WDR81, PTMS, FLRT2, OBSL1, PHKA2, PRDM8, ZNF532,
ABR, BACE2, GALNT2, HOXA10, RFTN1, SPTBN2, SOX11, BIN3, ZNF395, TNFRSF10A, PAQR5, SELENOW, HOXD10, MYD88, NRDE2, MED11, JAG2, FBN2, MYO1E, NRXN3, LIMD2, COL5A1, CHMP7, PTMA, MYH10,
HOXC4, DCAF8, HOXC11, CDH11, MTHFD1, BMP3, SRSF6, SCARF2, RBM23, ADAR, SRSF2, P3H3, AMOT, SELENBP1, DDR2, HSPA1L, DLX1, SOX7, ID3, CACNA1H, HOXA1, SCIN, CELSR2, DHX33, DOCK5,
PPP1R3B, TUB, PFKP, MYBBP1A, RAB34, EXTL3, NOL12, SUPT16H, TIMELESS, ALDH1B1, FKBP4, C1D, MDK, TMSB4X, PPY, TLE5, LOX, RAB31, FN1, POLR3D, PGGHG, HOXA5, POLE, C1orf216, PTCHD1,
SGPP2, POMGNT1, SFT2D2, ATP5MC1, SDC3, WNT5A, BASP1, ENTREP3, PPP1R12C, XPO7, FZD4, IGFBP5, SHMT1, TMEM256, ALDH1A2, SYBU, MYO10, MMP16, OBSCN, CARS2, MDGA1, LLGL1, GNG4, ANKRD9, GCNT1,
SPRYD4, BMP7, IFITM1, CAMK1D, ENPEP, CAPN2, CAV1, POLR1A, XRCC6, SMARCD1, HMGA2, EBF2, REEP2, TLE3, CTSB, CD59, MAN2C1, NSUN2, SORCS1, UBTF, DCTN6, CERCAM, FSTL1, ORAI2, TNFRSF10D,
B4GALT5, ANKRD63, LAMA5, GRAMD4, SRRM1, LDLR, RTL6, DACT1, SCD, RND2, GPR161, DPYSL2, GRIA3, TPM1, CHODL, AGRN, PAPSS2, ANKFY1, PANX2, AGPAT3, HSPA1B, ENPP2, AIF1L, UBL4A, ISM1,
TMEM106C, ENTPD1, SORBS3, SLC47A1, NALCN, SLC43A2, KBTBD11, SLC25A37, BAHCC1, PIMREG, CD99, CCAR2, SMOC1, CBX6, GSTP1, MTA1, WNT5B, ZNF512B, RAMP2, AK4, ITGA8, CCDC8, ZC3H7B, LRFN4, NID2,
SMIM10L2B, MPDU1, SQLE, FXYD6-FXYD2, CDH15, RNF145, GUCD1, NR2F1, SIX1, TENM3, MANEAL, ACACA, ALDH6A1, SGSM2, DDX24, HNRNPA3, ACTN1, PPP6R2, HIP1, LPCAT3, SFRP1, STMN3, SLC25A35, GAS6, CPNE7,
ARHGEF40, CAMKK1, KIAA0930, TSC22D3, EFNB1, HMGCS1, RASL10B, MTUS1, CTDNEP1, SBF1, LAMB1, MCRIP2, CDH19, PLXNB2, UBE2L3, MNMIP1, REEP4, TRHDE, LRRN1, MAPK12, GEMIN4, SLC16A9, TSR1, CELSR1, HOXC6,
SLC12A7, CCDC25, IRX3, AK2, HOXB3, TRPV1, NLGN2, RFLNB, NEFL, MGST1, SCO1, ZNF608, CAPN1, NBEAL2, MARCHF9, LMF2, HSPB1, COL18A1, TWIST2, TNFRSF10B, HSPA8, SULT4A1, MACROD1, HOXA4, ATP5MJ,
LYPD1, NEIL2, PFN2, DESI2, VTI1B, HSPA1A, OXA1L, VPS53, GNB3, PTPRF, SACK1H, ACOT2, RABEP1, MEGF8, ARRB2, SPRING1, HOXB2, INSIG1, EGLN3, SLC39A10, UNC13A, NME3, HSPG2, KLHL22, ELAC2,
MAF, SERTAD4, PCDH17, ZNF354C, IGDCC4, PFAS, MEIS2, DGLUCY, RGMA, ASAH1, BMP1, FGF13, PYGL, HOXA3, GPRC5B, NEFM, DHRS3, FHIP2B, SGCD, LBHD1, B9D1, SAMD11, YLPM1, HNRNPA2B1, SUOX,
IRF2BPL, HOXC9, GJB2, HMGA1, TDP1, KRT8, NCBP3, APOBEC3C, PCNX3, FASN, NUP210, CHD3, FOXRED2, RARB, FOXB1, LRP3, TRMU, PCSK6, SLC29A2, SLC6A8, NCDN, PCYT2, SULF2, SH2D4A, R3HCC1,
SDC2, ESRP2, KIF26B, JCAD, PRKCH, TRMT2A, PHF23, LDHA, CALCB, TOX3, RBBP7, COL2A1, ASIC1, COL14A1, ASPNAT, ACADVL, ARHGEF25, CBX2, ALDH3A2, AREL1, TTLL12, MYOM2, HOXA13, ATN1, NDRG2,
CS, TSTD1, XYLT1, SCARB1, BMP2, LPCAT1, LLPH, SHISA2, ROBO1, CHST3, MLEC, FADS2, NUDT3, BCOR, PELP1, CERK, DAZAP2, MPRIP, SAMD1, SULT1A1, GALP, TMEM132E, HOXC12, FDFT1, TIMCC,
DGCR8, PLCXD1, FAAP100, JPT2, GATA4, DBN1, MSN, UBAP2L, ATXN10, CCND1, EFEMP1, RUNX1T1, NCOA3, NPR2, MRI1, PGP, LOXL2, GLOD4, FLRT3, SART3, ZNF141, CDK2AP1, YWHAE, NELL2, FKBP3,
SFPQ, RBM12, ZNF385A, TSPO, FKBP11, HDGF, HNRNPU, PIM2, LRFN1, GFRA1, PTGER2, EDARADD, NXN, LTBP3, SNX22, HOXB6, TOMM22, MAT2A, MINK1, RALGDS, PRPF8, TMEM120B, VCAN, OTUB2, TTC19,
HOXB8, NFATC4, CHD8, AFF3, KCNAB3, TDG, AFF2, ADGRG2, PKN3, AGPAT5, RNF157, NYNRIN, ARMCX2, LRP8, HOXA9, RNF31, NDRG1, CAMKK2, ADGRA2, LGR5, TNPO2, MTURN, FOXA1, GSE1, POU3F3,
CKAP4, CHST11, C1QBP, GRM8, TNNC1, KCNJ8, SOX9, ATP6V1B2, SLC16A14, LIMCH1, RIN3, HMGN2, S1PR1, UBE2G1, LZTS2, NXPH4, LRATD1, TTYH3, CA12, EIF5AL1, COL4A1, DHX9, SLC25A1, TTC38, SALL2,
CYB5D1, MAP2K4, PLXNA2, MXRA7, PAX9, SENP3, TMEM229A, DENND4B, PPM1F, GTF2I, DRG2, TRABD, SLIT3, FGFR3, SMAD6, SPON1, AKT1, FKBP10, HOXB5, SLC25A10, NPTX1, PTGFRN, NTN1, ZNF503, ADGRL1,
UNC5D

Gene list: GSE158834 12 V 4 PALMITIC ACID HUMAN
Study: GSE158834
